# metamizole sodium-4310

Organism: Homo sapiens
Source: Enrichr library Old CMAP
Set type: genes differentially expressed after treatment with a drug or compound
Resource: http://www.broadinstitute.org/cmap/

Up-regulated or higher (100):
- NCR2 (natural cytotoxicity triggering receptor 2)
- SORBS3 (sorbin and SH3 domain containing 3)
- FRMD1 (FERM domain containing 1)
- CACNG4 (calcium voltage-gated channel auxiliary subunit gamma 4)
- MINK1 (misshapen like kinase 1)
- KCNB1 (potassium voltage-gated channel subfamily B member 1)
- TPT1P8 (TPT1 pseudogene 8)
- SRF (serum response factor)
- KCNJ5 (potassium inwardly rectifying channel subfamily J member 5)
- S100A1 (S100 calcium binding protein A1)
- PRDM14 (PR/SET domain 14)
- BTG4 (BTG anti-proliferation factor 4)
- HTR1E (5-hydroxytryptamine receptor 1E)
- CIC (capicua transcriptional repressor)
- IRF2BP1 (interferon regulatory factor 2 binding protein 1)
- NPTX2 (neuronal pentraxin 2)
- SLC15A2 (solute carrier family 15 member 2)
- APOB (apolipoprotein B)
- RGCC (regulator of cell cycle)
- OR10J1 (olfactory receptor family 10 subfamily J member 1)
- ZIC3 (Zic family zinc finger 3)
- YWHAE (tyrosine 3-monooxygenase/tryptophan 5-monooxygenase activation protein epsilon)
- ZNF235 (zinc finger protein 235)
- DUSP1 (dual specificity phosphatase 1)
- KITLG (KIT ligand)
- CLCN6 (Cl-/H+ antiporter 6)
- EPS8L3 (EPS8 signaling adaptor L3)
- MFGE8 (milk fat globule EGF and factor V/VIII domain containing)
- CDK18 (cyclin dependent kinase 18)
- GGT1 (gamma-glutamyltransferase 1)
- LOC91316
- PPIL2 (peptidylprolyl isomerase like 2)
- FUT7 (fucosyltransferase 7)
- NUDT7 (nudix hydrolase 7)
- KCNMB1 (potassium calcium-activated channel subfamily M regulatory beta subunit 1)
- TRMT1 (tRNA methyltransferase 1)
- SHISAL1 (shisa like 1)
- VGF (VGF nerve growth factor inducible)
- EGR1 (early growth response 1)
- MRPL20 (mitochondrial ribosomal protein L20)
- RGR (retinal G protein coupled receptor)
- DVL2 (dishevelled segment polarity protein 2)
- CALR (calreticulin)
- CHAT (choline O-acetyltransferase)
- TBXT (T-box transcription factor T)
- EPHB4 (EPH receptor B4)
- GJA4 (gap junction protein alpha 4)
- TRIM3 (tripartite motif containing 3)
- TBC1D2 (TBC1 domain family member 2)
- HAL (histidine ammonia-lyase)
- SLC12A4 (solute carrier family 12 member 4)
- TTC12 (tetratricopeptide repeat domain 12)
- RELB (RELB proto-oncogene, NF-kB subunit)
- HFE (homeostatic iron regulator)
- AADAC (arylacetamide deacetylase)
- PTGDS (prostaglandin D2 synthase)
- ATN1 (atrophin 1)
- PXN (paxillin)
- NTNG1 (netrin G1)
- VNN2 (vanin 2)
- TLN1 (talin 1)
- CNOT3 (CCR4-NOT transcription complex subunit 3)
- SCLY (selenocysteine lyase)
- LOC390998
- CHRNG (cholinergic receptor nicotinic gamma subunit)
- NHERF2 (NHERF family PDZ scaffold protein 2)
- MTHFR (methylenetetrahydrofolate reductase)
- ADGRG1 (adhesion G protein-coupled receptor G1)
- C6 (complement C6)
- MAZ (MYC associated zinc finger protein)
- SIRPA (signal regulatory protein alpha)
- RLN2 (relaxin 2)
- PLCG1 (phospholipase C gamma 1)
- SYNDIG1 (synapse differentiation inducing 1)
- PLA2G3 (phospholipase A2 group III)
- MVB12B (multivesicular body subunit 12B)
- TNFRSF25 (TNF receptor superfamily member 25)
- CD22 (CD22 molecule)
- TLE4 (TLE family member 4, transcriptional corepressor)
- POFUT2 (protein O-fucosyltransferase 2)
- SMARCA4 (SWI/SNF related BAF chromatin remodeling complex subunit ATPase 4)
- NEURL1 (neuralized E3 ubiquitin protein ligase 1)
- ITGA8 (integrin subunit alpha 8)
- GP5 (glycoprotein V platelet)
- PLIN2 (perilipin 2)
- SUPT6H (SPT6 homolog, histone chaperone and transcription elongation factor)
- ABCA2 (ATP binding cassette subfamily A member 2)
- SYDE1 (synapse defective Rho GTPase activating protein 1)
- RETN (resistin)
- GSK3A (glycogen synthase kinase 3 alpha)
- CIITA (class II major histocompatibility complex transactivator)
- SMARCD1 (SWI/SNF related BAF chromatin remodeling complex subunit D1)
- SLC6A9 (solute carrier family 6 member 9)
- PRKCB (protein kinase C beta)
- MYF5 (myogenic factor 5)
- TBCD (tubulin folding cofactor D)
- IL36G (interleukin 36 gamma)
- CRTC1 (CREB regulated transcription coactivator 1)
- GAL3ST4 (galactose-3-O-sulfotransferase 4)
- CRYBG2 (crystallin beta-gamma domain containing 2)

Down-regulated or lower (100):
- RSRC1 (arginine and serine rich coiled-coil 1)
- XPNPEP3 (X-prolyl aminopeptidase 3)
- LRRC37A4P (leucine rich repeat containing 37 member A4, pseudogene)
- GATC (glutamyl-tRNA amidotransferase subunit C)
- TMC5 (transmembrane channel like 5)
- NABP1 (nucleic acid binding protein 1)
- ZNF91 (zinc finger protein 91)
- OSTF1 (osteoclast stimulating factor 1)
- HROB (homologous recombination factor with OB-fold)
- SLC12A8 (solute carrier family 12 member 8)
- TIPRL (TOR signaling pathway regulator)
- RNF125 (ring finger protein 125)
- RASSF8 (Ras association domain family member 8)
- CLSPN (claspin)
- MIS18BP1 (MIS18 binding protein 1)
- SSR3 (signal sequence receptor subunit 3)
- HAUS2 (HAUS augmin like complex subunit 2)
- CGREF1 (cell growth regulator with EF-hand domain 1)
- ZNF721 (zinc finger protein 721)
- APBB1 (amyloid beta precursor protein binding family B member 1)
- SLC9A7 (solute carrier family 9 member A7)
- ADAM15 (ADAM metallopeptidase domain 15)
- ZNF492 (zinc finger protein 492)
- XRCC2 (X-ray repair cross complementing 2)
- LOC100288671
- CTSF (cathepsin F)
- ANG (angiogenin)
- PMCH (pro-melanin concentrating hormone)
- CNTNAP3B (contactin associated protein family member 3B)
- DNAJC3 (DnaJ heat shock protein family (Hsp40) member C3)
- IFIT2 (interferon induced protein with tetratricopeptide repeats 2)
- PSKH1 (protein serine kinase H1)
- PRR14L (proline rich 14 like)
- FER (FER tyrosine kinase)
- GAMT (guanidinoacetate N-methyltransferase)
- NUTF2 (nuclear transport factor 2)
- CEP295 (centrosomal protein 295)
- GUSBP3 (GUSB pseudogene 3)
- GTF2H3 (general transcription factor IIH subunit 3)
- SIRAL2 (SIR2 antiphage like 2)
- ASAP1-IT1 (ASAP1 intronic transcript 1)
- LDAF1 (lipid droplet assembly factor 1)
- SMG1 (SMG1 nonsense mediated mRNA decay associated PI3K related kinase)
- MTERF4 (mitochondrial transcription termination factor 4)
- DDX6 (DEAD-box helicase 6)
- TANC2 (tetratricopeptide repeat, ankyrin repeat and coiled-coil containing 2)
- SUZ12P1 (SUZ12 pseudogene 1)
- ZNF264 (zinc finger protein 264)
- IFI6 (interferon alpha inducible protein 6)
- ZBTB38 (zinc finger and BTB domain containing 38)
- DENND3 (DENN domain containing 3)
- LOC100129250
- HNRNPUL2 (heterogeneous nuclear ribonucleoprotein U like 2)
- TEAD1 (TEA domain transcription factor 1)
- SCD5 (stearoyl-CoA desaturase 5)
- LOC729806
- PAIP2B (poly(A) binding protein interacting protein 2B)
- UTP20 (UTP20 small subunit processome component)
- ZNF652 (zinc finger protein 652)
- ZNF669 (zinc finger protein 669)
- ZNF286A (zinc finger protein 286A)
- SMAD5 (SMAD family member 5)
- PRRG4 (proline rich and Gla domain 4)
- EPPK1 (epiplakin 1)
- H1-3 (H1.3 linker histone, cluster member)
- LOC100133109
- ERCC4 (ERCC excision repair 4, endonuclease catalytic subunit)
- PRKAA2 (protein kinase AMP-activated catalytic subunit alpha 2)
- SPIN1 (spindlin 1)
- CDK5RAP2 (CDK5 regulatory subunit associated protein 2)
- LOC100286972
- KIRREL1 (kirre like nephrin family adhesion molecule 1)
- CLN6 (CLN6 transmembrane ER protein)
- TEP1 (telomerase associated protein 1)
- UGGT1 (UDP-glucose glycoprotein glucosyltransferase 1)
- LMCD1 (LIM and cysteine rich domains 1)
- TMEM209 (transmembrane protein 209)
- H4C3 (H4 clustered histone 3)
- CYP7B1 (cytochrome P450 family 7 subfamily B member 1)
- DDIT4 (DNA damage inducible transcript 4)
- BTF3P12 (basic transcription factor 3 pseudogene 12)
- TRPS1 (transcriptional repressor GATA binding 1)
- RBBP5 (RB binding protein 5, histone lysine methyltransferase complex subunit)
- EIF2S3 (eukaryotic translation initiation factor 2 subunit gamma)
- ENTPD5 (ectonucleoside triphosphate diphosphohydrolase 5)
- H1-4 (H1.4 linker histone, cluster member)
- LOC100287025
- EHF (ETS homologous factor)
- TTBK2 (tau tubulin kinase 2)
- GLB1L (galactosidase beta 1 like)
- SPATS2 (spermatogenesis associated serine rich 2)
- NFIX (nuclear factor I X)
- ASTE1 (asteroid structure-specific endonuclease 1)
- NRTN (neurturin)
- APOL6 (apolipoprotein L6)
- SH3BGR (SH3 domain binding glutamate rich protein)
- GINS4 (GINS complex subunit 4)
- TEDC2 (tubulin epsilon and delta complex 2)
- UBE2W (ubiquitin conjugating enzyme E2 W)
- TAOK1 (TAO kinase 1)
